CPC006 U937 6H-nsc 95397-10.0
Homo sapiens, Enrichr library LINCS L1000 Chem Pert

Set type: genes differentially expressed after treatment with a drug or compound
Resource: https://clue.io/

Up-regulated or higher (118):
AAGAB, AASS, ABAT, ABCA1, ABI2, ABI3BP, ACSBG1, ADCYAP1, ADH5, ADRA2C, AKAP8L, AKAP9, ALDH18A1, ALDOB, AMDHD2, AMIGO2, AMZ2, ANKRD12, ANXA2P1, ANXA2P2, AP2S1, APEX1, AQP1, ARID4B, ART3,
ASRGL1, ATXN10, AUP1, BAG4, BCAT1, BCL10, BMP4, BNIP3L, BSPRY, C11ORF48, C2orf72, C5, CACNB2, CACYBP, CAPRIN1, CAPZB, CCL25, CCND2, CDHR1, CDK16, CFH, CHMP1A, CHRNA3, CNGB3, CNTNAP2,
COL11A2, COL4A3, CRKL, CSF3R, CTIF, CYP2E1, DCPH1, DICER1, DMAC2, DPH5, DPM2, DPYSL3, DTL, DYNLL1, ENTPD6, ERLIN1, ESR1, FUT1, FUT6, GATA4, GOLGA2, GRIN1, GYS1, H2BC14, HAGH,
HCRT, HEATR1, HESX1, HSP90B1, HSPH1, HTR3A, HTR5A, IGHM, IPPK, ISOC1, ITGA4, JPT2, MELK, MTCL1, NREP, NTRK2, OGFOD2, PCMT1, PHGDH, PHKA1, PKP3, PPP1CC, PTK2B, RITA1, SMC1A,
SPACA9, SPAG4, STX1A, SYNGR3, TAF4, TBC1D1, TBC1D9B, TM9SF3, TMEM131L, TRAP1, UBE2C, UBQLN2, USP1, VAPB, VWA7, XBP1, XK, ZNF586

Down-regulated or lower (85):
ACOX1, ACTB, APMAP, APOE, APOOL, ASF1B, ASIC2, ATP12A, ATP6V0A2, ATP6V0E1, ATXN2L, BMP1, BMP3, BNIP3, CAMK2A, CAPN10, CAPN2, CAST, CDC14B, CDK6, CEP290, CEP57, CETN3, CHRNA3, CIZ1,
CNOT4, CNTNAP1, COL6A2, CYFIP1, CYP1A1, CYP3A43, DNAJC22, EDA2R, EDNRA, ELOVL6, ENPP1, EPB41L1, EPHX2, EPS8L2, FAM135A, FKBP4, GATA3, GM2A, GTF3C1, HRH3, ICAM1, ICOS, IER3, IFRD2, IVNS1ABP,
KLHL9, KRT8P12, LAMB4, LDB3, MAP3K4, MMP1, MTMR2, NALF2, NPM1, NQO2, NR3C1, NRF1, OPRM1, PAIP1, PDGFRL, PKLR, PLXNA1, PPIL2, PPP1R15A, PRKACB, PSMG1, QTGAL, RFPL2, RPL18, RREB1,
SCRN1, SIKE1, SLC26A1, SLC3A2, SNX11, SYDE1, TMEM230, TMT1A, ZSCAN18, ZSCAN2
